Organism: Homo sapiens
Source: Harmonizome dataset Tahoe Therapeutics Tahoe 100M Perturbation Atlas
Set type: drug perturbation
Association: gene-drug perturbation associations by differential expression of gene following drug perturbation
Measurement: gene expression by RNA-seq

Increased expression (100):
CLU, RPS6, PTMA, GOLGA4, RPLP2, IGF2, SQLE, HSP90B1, GAPDH, MEF2A, H1-0, EIF1, RPL21, SRRM2, ITCH, HSD17B2, RPL12, DLG1, RPS8, NPM1, ADM, DSTN, KDM3A, PSMA7, GPRC5A,
MINDY2, RAB6A, RPS25, CEMIP, SLK, PNISR, FOSL1, RPL3, RPL37A, VIM, TUBA1B, CALM2, RNF145, EGLN1, NPEPPS, RPS12, RPS27, TNFRSF10D, GARS1, RPL11, RPL37, RPL5, GLYAT, RPS19, FAM13A,
FTL, POLR2A, UQCRB, DSPP, RPS13, RPL31, SRP54, EIF2S2, ZFR, CD46, RPL32, CKAP2, PABPC1, FAM162A, RPL38, HDGF, CALR, P4HA1, S100A9, NUP58, HERC3, LUC7L3, KTN1, RB1CC1, AKAP12,
TUBB, TMSB10, RPL19, RPS3, RPL17-C18orf32, TAF15, ARRDC3, HNRNPH1, TUBA1C, PDK3, RPL35A, TMF1, AKAP9, KRT6A, EPRS1, RPS14, TUBB4B, KIF5B, RPS16, CSDE1, HIBADH, S100A2, SFXN1, RPL36, MAP1LC3B

Decreased expression (100):
CD55, IL1RAPL1, PALM2AKAP2, LMO7, PDLIM5, AHNAK, DPYD, TIMP3, CD44, MTSS1, PDE4D, SLC35F3, MYOF, KCNMA1, HIVEP3, INTS6, RIGI, RASAL2, ACTN4, ALCAM, ZC3HAV1, VCL, LDHA, SULF1, ASPH,
MBNL1, PSD3, FOXO1, POTEF, TRIO, AKAP13, HMGA2, PLS3, MACF1, EXT1, HERC4, CAV1, SULF2, CDK6, ZSWIM6, LRRFIP1, RABGAP1L, ST3GAL6, EMP1, NFATC2, RAD51B, MSN, PRSS23, MECOM, SMAD3,
FN1, GRB10, ADAMTS16, EFNA5, GBE1, ABL2, MAML2, LAMC2, NDRG1, PICALM, UBC, BRIP1, PALLD, JMJD1C, ABI3BP, MAP4K4, GNB1, SMYD3, ANO1, MYH9, CDH11, PODXL, HSPG2, DDX60L, UTRN,
EZR, APLP2, ANXA1, CSMD2, MCL1, CLIC4, KIAA1671, FNDC3B, HIVEP2, KLF5, TSC22D1, ASAP1, DOK5, ZEB1, DOCK5, IFI44, SAMD9, B2M, DIAPH1, DGKH, PRELID2, DDX60, PLXNA2, ATP2B4, ATP1B1

Gene set: Docetaxel (Trihydrate)_Hs 766T
Docetaxel (Trihydrate) perturbation in Hs 766T cell line (Tahoe Therapeutics)
